CPC016 NPC 24H-vincristine sulfate-10.0
Homo sapiens, Enrichr library LINCS L1000 Chem Pert

Set type: genes differentially expressed after treatment with a drug or compound
Resource: https://clue.io/

Up-regulated or higher (139):
- A4GALT (alpha 1,4-galactosyltransferase (P1PK blood group))
- ABHD2 (abhydrolase domain containing 2, acylglycerol lipase)
- ACAA2 (acetyl-CoA acyltransferase 2)
- ACOX3 (acyl-CoA oxidase 3, pristanoyl)
- ADAM17 (ADAM metallopeptidase domain 17)
- ADAMTS8 (ADAM metallopeptidase with thrombospondin type 1 motif 8)
- ADCY1 (adenylate cyclase 1)
- ADCYAP1 (adenylate cyclase activating polypeptide 1)
- ADH5 (alcohol dehydrogenase 5 (class III), chi polypeptide)
- ADRA2A (adrenoceptor alpha 2A)
- AKAP13 (A-kinase anchoring protein 13)
- ALOX5AP (arachidonate 5-lipoxygenase activating protein)
- ANKRA2 (ankyrin repeat family A member 2)
- ANKRD12 (ankyrin repeat domain 12)
- ANP32E (acidic nuclear phosphoprotein 32 family member E)
- AOX1 (aldehyde oxidase 1)
- APBA1 (amyloid beta precursor protein binding family A member 1)
- ARIH1 (ariadne RBR E3 ubiquitin protein ligase 1)
- ASPN (asporin)
- ASRGL1 (asparaginase and isoaspartyl peptidase 1)
- ATP11A (ATPase phospholipid transporting 11A)
- ATP6V0E1 (ATPase H+ transporting V0 subunit e1)
- ATRAID (all-trans retinoic acid induced differentiation factor)
- BMP10 (bone morphogenetic protein 10)
- BRD3OS (BRD3 opposite strand)
- C1orf35 (chromosome 1 open reading frame 35)
- CACNG4 (calcium voltage-gated channel auxiliary subunit gamma 4)
- CACNG5 (calcium voltage-gated channel auxiliary subunit gamma 5)
- CAPN7 (calpain 7)
- CBLL1 (Cbl proto-oncogene like 1)
- CCL25 (C-C motif chemokine ligand 25)
- CCL5 (C-C motif chemokine ligand 5)
- CD209 (CD209 molecule)
- CD244 (CD244 molecule)
- CD81 (CD81 molecule)
- CDC42EP1 (CDC42 effector protein 1)
- CDHR1 (cadherin related family member 1)
- CDKN3 (cyclin dependent kinase inhibitor 3)
- CFH (complement factor H)
- CHRNA3 (cholinergic receptor nicotinic alpha 3 subunit)
- CHRNG (cholinergic receptor nicotinic gamma subunit)
- CLDN15 (claudin 15)
- CLN3 (CLN3 lysosomal/endosomal transmembrane protein, battenin)
- COL19A1 (collagen type XIX alpha 1 chain)
- COPZ1 (coat protein complex I subunit zeta 1)
- CORO1A (coronin 1A)
- CPED1 (cadherin like and PC-esterase domain containing 1)
- CRAT (carnitine O-acetyltransferase)
- CREB1 (cAMP responsive element binding protein 1)
- CROCC (ciliary rootlet coiled-coil, rootletin)
- CSK (C-terminal Src kinase)
- CTF1 (cardiotrophin 1)
- CTRB2 (chymotrypsinogen B2)
- CTSE (cathepsin E)
- CTSS (cathepsin S)
- CYP2W1 (cytochrome P450 family 2 subfamily W member 1)
- CYP3A43 (cytochrome P450 family 3 subfamily A member 43)
- CYP51A1 (cytochrome P450 family 51 subfamily A member 1)
- DARS1 (aspartyl-tRNA synthetase 1)
- DIO3 (iodothyronine deiodinase 3)
- DPYSL4 (dihydropyrimidinase like 4)
- DTL (denticleless E3 ubiquitin protein ligase adapter)
- EP300 (EP300 lysine acetyltransferase)
- ERAP1 (endoplasmic reticulum aminopeptidase 1)
- ERG (ETS transcription factor ERG)
- ERLIN1 (ER lipid raft associated 1)
- ESR1 (estrogen receptor 1)
- ETF1 (eukaryotic translation termination factor 1)
- EZH2 (enhancer of zeste 2 polycomb repressive complex 2 subunit)
- FBP2 (fructose-bisphosphatase 2)
- FGF5 (fibroblast growth factor 5)
- GAA (alpha glucosidase)
- GAPDH (glyceraldehyde-3-phosphate dehydrogenase)
- GYS1 (glycogen synthase 1)
- H2BC8 (H2B clustered histone 8)
- HMOX1 (heme oxygenase 1)
- HOMER2 (homer scaffold protein 2)
- HRC (histidine rich calcium binding protein)
- HUS1 (HUS1 checkpoint clamp component)
- IDUA (alpha-L-iduronidase)
- IGHMBP2 (immunoglobulin mu DNA binding protein 2)
- IQGAP1 (IQ motif containing GTPase activating protein 1)
- ITGAV (integrin subunit alpha V)
- ITGBL1 (integrin subunit beta like 1)
- ITPR1 (inositol 1,4,5-trisphosphate receptor type 1)
- JPT2 (Jupiter microtubule associated homolog 2)
- KCTD12 (potassium channel tetramerization domain containing 12)
- KLF3-AS1 (KLF3 antisense RNA 1)
- KLHL9 (kelch like family member 9)
- LMO4 (LIM domain only 4)
- LRPAP1 (LDL receptor related protein associated protein 1)
- LSM14A (LSM14A mRNA processing body assembly factor)
- MAP2K2 (mitogen-activated protein kinase kinase 2)
- MEIS3P1 (Meis homeobox 3 pseudogene 1)
- MFSD1 (major facilitator superfamily domain containing 1)
- MLEC (malectin)
- MT1G (metallothionein 1G)
- MTCL1 (microtubule crosslinking factor 1)
- MTMR7 (myotubularin related protein 7)
- MVB12B (multivesicular body subunit 12B)
- NBR1 (NBR1 autophagy cargo receptor)
- NCR3 (natural cytotoxicity triggering receptor 3)
- NPHP4 (nephrocystin 4)
- NPRL3 (NPR3 like, GATOR1 complex subunit)
- NPY (neuropeptide Y)
- NRSN2 (neurensin 2)
- NRTN (neurturin)
- NRXN2 (neurexin 2)
- NUDT9 (nudix hydrolase 9)
- PIGF (phosphatidylinositol glycan anchor biosynthesis class F)
- PMAIP1 (phorbol-12-myristate-13-acetate-induced protein 1)
- PPARG (peroxisome proliferator activated receptor gamma)
- PPP1CC (protein phosphatase 1 catalytic subunit gamma)
- PTPN21 (protein tyrosine phosphatase non-receptor type 21)
- RASGRF1 (Ras protein specific guanine nucleotide releasing factor 1)
- RASGRP2 (RAS guanyl releasing protein 2)
- RBM15B (RNA binding motif protein 15B)
- RELB (RELB proto-oncogene, NF-kB subunit)
- RNMT (RNA guanine-7 methyltransferase)
- RRP8 (ribosomal RNA processing 8)
- SH3BP5 (SH3 domain binding protein 5)
- SLC14A2 (solute carrier family 14 member 2)
- SLC5A6 (solute carrier family 5 member 6)
- SMC1A (structural maintenance of chromosomes 1A)
- SMNDC1 (survival motor neuron domain containing 1)
- SOS2 (SOS Ras/Rho guanine nucleotide exchange factor 2)
- SPDL1 (spindle apparatus coiled-coil protein 1)
- STK10 (serine/threonine kinase 10)
- SYNGR3 (synaptogyrin 3)
- TAOK2 (TAO kinase 2)
- TBC1D1 (TBC1 domain family member 1)
- TBC1D9B (TBC1 domain family member 9B)
- TM4SF1 (transmembrane 4 L six family member 1)
- TNPO2 (transportin 2)
- UBQLN2 (ubiquilin 2)
- UGGT1 (UDP-glucose glycoprotein glucosyltransferase 1)
- USP1 (ubiquitin specific peptidase 1)
- XK (X-linked Kx blood group antigen, Kell and VPS13A binding protein)
- ZNF10 (zinc finger protein 10)

Down-regulated or lower (136):
IFI44L, CALM3, RAB27A, CNPY2, CAPRIN2, CDC25A, CCHCR1, GINS2, COPB2, ARHGAP33, FBXL12, CPNE6, ABCC3, H2BC5, FN3K, ADGRB1, BRD3, FAS, SKP1, PUF60, CLEC7A, DNAH3, CSGALNACT2, BAHD1, ECPAS,
STK25, ATP2B3, COX7A2, CIAO3, NPBWR2, KIAA0319L, EIF5A, ACKR4, VPS26C, CPLANE1, CASP7, ALDH18A1, EGFR, RPL39L, CYP1A1, HNRNPM, APRT, HTR3A, CDC42BPA, NALF2, SPAG7, ASB9, CCN2, DCUN1D4, SACK1E,
BLCAP, APPBP2, AGER, ESS2, FAM149B1, ATP6V1D, GNAS, TGFBR2, FOLH1, ALAD, AMD1, GOLGB1, AGXT, DUSP3, CNOT8, BNIP3L, BCL6, NUCB1, BTC, GFPT1, STAT5B, CDK2, GUK1, LSR, DLGAP1,
CA9, CD164, PNLIPRP2, ELAVL1, CFLAR, AICDA, APOC4, HFE, EED, MYO1F, ALDH6A1, AKT1, DIO2, EPM2AIP1, GTPBP4, ARTN, CASP3, CDH2, CRISP3, GUCY1A2, DHRS2, ARHGAP35, GGCX, AAK1, PIP4K2B,
C2CD2, DEGS1, ADGRB3, CD7, PPP1R13B, GATA3, AP1S1, STAMBP, OXCT1, CDS2, BLVRA, ANK2, ERG, COL10A1, FN1, CACNA1G, ACSL5, CD84, ARNT, CD27, AP1S2, FGA, TIMM17B, EPS8, TJP1,
PHC1, ATXN7L1, CDK16, GRK3, CDKN2D, EID1, CRK, IKBKE, CCNA1, GABRR2, COL8A1
